CGM-097
Homo sapiens, Enrichr library LINCS L1000 Chem Pert Consensus Sigs

Set type: genes differentially expressed after treatment with a drug or compound
Resource: https://maayanlab.cloud/sigcom-lincs/#/Download

Up-regulated or higher (246):
TF SRSF5 LRRN3 SEMA5A INTS3 LGALS3BP ID2 NOL3 PERP ATP2B4 TNNI2 PBX3 S100A11 RND3 NSG1 COA3 ZNF226 RNF128 AGRN SCUBE2 ADA IL32 CAPN6 BLNK NIT1
TIGAR HAMP GRAMD1C DGKA CDKN1A ACKR3 TRIAP1 RFX5 C9 GALT CEACAM5 MDM2 PFN2 IL11RA NDFIP1 SYT17 TFF3 ALB INPP1 SNX7 APOL1 TP63 MT1X GPX2 GOLGA8A
GPX1 LRP10 NCALD PYCARD AKR1B10 ECM1 NRCAM DDB2 APPBP2 ACTA2 CES2 SCNN1A RUFY2 PSD3 ZMIZ1 AHNAK2 TTC39A ASCC3 GOLGA8H KRT1 FEZ1 SLC67A1 FMO4 ANXA10 FAM162A
HBB LRRC41 FDXR PRUNE2 TRPS1 PNMA8A ATP10B EEF1A2 MAST4 WDR59 F12 CYP2E1 VPS28 MME MAL GPM6B TRAF3IP2 BCHE LIPA AP1G2 ZMAT3 CYP3A4 SLC39A6 SCYL3 CLU
HMOX1 REV3L GCH1 DLK1 PIK3R3 CYP4B1 ABAT AKR1C1 RXRA SULT1C2 ATP10D ESR1 CTSE ADAMTS5 NPIPB3 CHRNA1 DUOX1 ADCY1 HOXB6 CALCOCO1 TYROBP ARHGEF3 CXCL2 IDS DHRS1
STXBP6 ABHD2 VNN1 WASL CYFIP2 TFF1 RALGPS1 SLC1A1 RPS27L BLCAP SOX4 LIMK2 CFD B4GAT1 MYBPC1 HOXB2 JAM3 SERPING1 HPGD CD40 ASS1 CCNG1 HSDL2 TMEM131 FAS
BTG2 CST3 CCND2 SYBU DCTN3 DLG5 ZNF185 ASCL1 GATA3 NOVA1 DMAC2L GSTK1 VWA5A HIBCH PLA1A CROT IFI27 NIT2 INPP4B STX12 ZSCAN18 JAG2 HOXB5 GPX3 PHLDA3
MECOM NR3C1 CACNA2D2 SMARCD3 WDTC1 SSH3 SERPINB5 EBI3 ADAMTS1 EHD3 NAT2 AMIGO2 SULF1 ORAI3 CYP3A5 LDB3 TSKU RECK PGF TTC28 TNFSF4 LY6D SGPL1 NFAT5 AKR1C3
KBTBD11 ISYNA1 TRIM22 ERLIN2 CERS6 UGT2B15 FBN2 GABARAPL2 AMACR GRN RALA TGFBR3 EPS8L2 FNBP1 MPZL2 ZNF337 COL4A5 AKR1C2 TNFRSF10B RAB29 PLEKHM1 TMEM100 IMPDH2 ADGRL2 STAB1
TRIM29 IGFBP2 PLXNB2 CYP1A2 MAGED2 SESN1 GPATCH2 TCN1 MINDY1 SFXN3 TEX10 SLIT1 KAZN RALGDS CPNE3 HMBOX1 CD3D PPP1R13B MICALL1 RBM34 BCL2L1

Down-regulated or lower (247):
PLAT, UBE2S, SOX9, NR4A1, PCSK1, CENPU, EMP3, CDCA3, FOXM1, SFRP1, TOP2A, STIL, CDK16, DTL, FOS, CLEC5A, FXYD5, NPR3, PRKAR2B, CKS2, COL1A2, UBE2C, NUDT1, DUSP5, DDAH1,
COBL, CDC45, MCUB, RCAN1, NUSAP1, LRIF1, EPCAM, HMGB2, EML4, MIS18A, CDT1, SFRP4, KRT7, RARRES1, KIF20A, CEP55, DBF4, MAST2, HMMR, NEMP1, TACSTD2, TMEM123, YKT6, PRIM1, PKP2,
NDC1, PMM1, CCNA2, CDKN2C, COL3A1, PEG10, CDH11, RAD51, HSPA2, PDLIM3, HLA-DQA1, KIF11, RPL39L, GRB7, CCN5, ECT2, EIF5A, CAVIN1, PDAP1, NPM3, RRP12, HOXC6, CD55, MICB, BUB1,
RFC3, S100A9, ANPEP, BIK, TSPAN4, KIF18B, GTSE1, BEX1, PRG2, AURKA, ITGBL1, AMDHD2, BIRC5, POLE2, LTF, FBXO5, TNFAIP6, CSRP1, SMC4, HSPA6, EPS8, CDC20, PON3, RACGAP1, NEK2,
STARD3, CST6, TMEM97, STT3A, PBK, TRIB2, LEF1, TIMM13, SRC, PARP2, KIF4A, SPAG5, CCNA1, LBR, TK1, GINS2, CEMIP, HES1, RFC2, ELOVL2, DKK1, CHI3L1, DONSON, PPP1R15A, UBR7,
GPRC5A, KMT5A, OIP5, CENPE, THY1, TENT5A, DLGAP5, TM4SF1, EREG, IGF2BP3, TPSAB1, HERPUD1, IER3, APOBEC3B, GUSB, UBA2, FABP7, PER2, NDC80, CDK2, SERPINE2, CDK1, TMPO, CCNB2, MCM10,
TACC3, IFITM1, HNRNPA0, F3, CYP51A1, HJURP, TFRC, AXL, MCM3, TPX2, MAD2L1, BAMBI, KIF23, TLK2, ABHD3, RAD23B, OAT, CKAP4, PTX3, CHKA, EGR1, SMARCA1, NCAPH, CDC6, SUV39H1,
CDC25B, LMO4, RAD51AP1, IL7R, ZNF281, GATM, IL27RA, MMP7, ZW10, MCM5, FPR3, HIRA, COTL1, NEIL3, RRM2, DHCR7, SCD, CDCA8, SHCBP1, LRRC15, PITX1, LPL, KIF14, SHMT2, TAGLN,
CRISP3, ALDH7A1, TTK, ATAD2, KCNN4, COL10A1, ACOT9, ALDH1A1, ATF4, HK2, FGFR3, EIF5, SHOX2, KIF15, COL6A3, VCAM1, NCAPG, CYP1B1, CPVL, CDKN3, KRT81, CHEK1, PRC1, LMNB1, PMP22,
CHPT1, RASSF1, RAMP1, ASPM, ADD3, OSER1, CCL2, GALNT3, PLK1, ZWINT, FAP, FZD7, CCNE2, OLR1, PHGDH, TMEM158, FST, CNN1, CTNNAL1, IGFBP4, CEACAM8, KIF18A
